AKT2 knockdown 96h A375
Homo sapiens, Enrichr library L1000 Kinase and GPCR Perturbations

Set type: genes differentially expressed after knockdown, knockout, mutation or overexpression of the named gene
Resource: https://clue.io/

Up-regulated or higher (300):
GPR68, KRT36, CCPG1, NPHP4, LOC57399, NOVA2, KCNQ4, ARHGAP22, LYL1, PARVA, GRM5, LATS1, PKDREJ, MC3R, CASP9, SDK2, PPIA, P2RX3, NEK1, SPTB, ZNF287, CYRIB, SCAND1, MGC2752, GOLGB1,
PPBPP2, KCNQ3, BCAP29, PAX8, INTS3, RNF32, TUBB7P, CFAP410, ZNF224, ARL3, WDR44, COL4A4, LOC92249, COL4A3, FBXW10B, SSTR5, ZNF10, IDUA, ACTL7B, RMND5B, SUGP1, CLDN9, CPLANE2, MC5R, RAB40A,
KDM4C, EFEMP2, SLC2A4, ARHGEF38, SLC25A16, MRC2, TMEM120B, PHF7, CEACAM4, NUDT7, SUPT5H, PDHA2, HOOK2, HYAL3, PIK3C2G, PVT1, GPR45, CTIF, RARB, AGAP2, OSBPL10, CDC42BPA, OVOL2, LOC100131532, KLHL35,
KRT83, RPS23, TTLL5, NFS1, HIF1A, PLA2G4A, PCDHGA11, OR2J2, WNT7A, PCDHGB5, CCT5, MEF2D, GABARAPL3, ANKH, TACR1, TSKS, OR2H1, TSNAXIP1, PEX16, SPATA31C2, PRKCH, EEF1A1, RAG2, GTF2H3, CNGB1,
CAPZA1, AURKB, ABO, SLITRK2, TRMT2A, MKRN3, DYRK1B, SLC30A5, LRP2BP, ZNF446, FAM182A, GALR2, SOX1, SCN10A, AVP, H1-6, TREX2, NFKB2, TDRKH, SLC17A6, CRYBA2, IER3IP1, CFAP43, IFT56, VPS54,
CACNA1C, MGAT5, DALRD3, MTRF1L, IL12RB1, PRO2012, FAAP24, PTCD2, ACR, DNAI2, INSL6, WDTC1, KPNA5, SLC12A4, LINC02249, FGF23, C14ORF56, CYLC1, CHAT, AHI1, AVPR1A, UBXN1, ADGRE3, DDX43, CEP104,
TNP2, HABP4, MDM4, C2orf42, H2BC13, TRPA1, COL11A2, MAGEB3, CHRNB3, NRG2, B4GALT7, MAPK4, SLC43A1, SLC9A1, ERC1, GLT8D1, APBB3, HNF1A, DSCR4, ZBBX, KIAA0319, DUX1, AGTR2, BOK, NOL10,
SLC24A2, CHRNA6, ME2, NPTX2, FZD9, NMUR1, BRD7, ATP8B2, RGS6, SLC12A6, RSU1, BBS9, MARCHF6, RNLS, YIPF6, GCKR, WDR45, NOP14-AS1, CCDC33, HGC6.3, EPB41L4A, TRIP11, RPS6KA5, CACNG5, MEG3,
DDX4, FAM13C, GFRA2, GP6, FNDC8, B9D1, ZNF205-AS1, IZUMO4, HIF3A, DLG5, CADM3, UBE2D1, MPL, ACTR1A, NXF2, GRIP1, KIF25-AS1, L3MBTL1, GPR75, RAB2A, TIPRL, TRPC2, RUBCN, ELOA2, LRRC42,
GCNT4, SLCO5A1, CSN1S1, ALX3, SLC24A1, IL17A, TSGA10, ADRA1D, FLI1, PRRC2A, CRYBB2P1, NPR2, CNOT6, BIN3-IT1, DHX35, PTHLH, DHX16, SAA3P, SH3PXD2A, TMPRSS5, GPR37L1, ZMYND10, FLJ20712, ALPI, DDX47,
RPS6, CFAP46, MTOR, JHY, LOC257152, AP3B1, PHF3, UBXN2B, PCDHGA9, LRRC49, SPAG11A, ADAM22, MCF2, SIGLEC5, OXCT2, RAP1GAP, FAM114A2, IRGC, VCX2, RPGR, BUB1B, CUL4A, SIRT3, ZNF335, TAF9B,
H2BC15, DRD2, LRRC41, BMP10, TEX13A, SHCBP1L, PLA2G2F, CLOCK, CEP192, KIT, SESN1, PRPS1L1, PRUNE1, CCDC9, RORC, GFM1, DEPDC5, TULP2, PRKACG, ZNF205, VCPIP1, NT5M, AKAP4, ZNF529, WDR55

Down-regulated or lower (300):
AAAS, ABI2, ABRAXAS2, ACIN1, ACKR2, ACOXL, ADAM17, ADAM20, ADAMTS20, ADH5, AKAP5, AKAP8L, AMHR2, AOC4P, ARNT2, ASTE1, ATAD5, ATP5MG, ATP6V0A2, ATP9B, AVL9, AZGP1, BCL2L13, BEND5, BMAL2,
BPY2, BRD1, BTN2A3P, C5AR2, CACNG1, CACTIN, CAMK4, CBX8, CCDC198, CCDC28B, CCDC85B, CDC20, CDC25B, CDC6, CDKL5, CDT1, CENPA, CENPB, CENPS, CEP295, CHAF1A, CIITA, CLCN5, CLDN11, CLEC2B,
CNGB3, CNOT3, COL6A2, COTL1, COX10, CPLX2, CRHR2, CSDE1, CSTF2, CWF19L1, DCAF15, DCX, DDX28, DEFA4, DEGS1, DELEC1, DHX34, DNAJC11, DNM1, DOCK5, DPH5, DUSP3, EIF3J, ELF2, ENDOU,
EP300, EPHX3, ERCC6L, ERMP1, ERVMER34-1, EWSR1, EXT1, F12, FAM86C1P, FASTKD2, FGF16, FHL3, FN3K, FOXD2, FOXE3, FOXP3, FOXRED2, FZR1, GDE1, GEMIN4, GJA1, GMEB2, GRIN2B, GRIN2D, GSN-AS1,
GSTCD, GTF3C5, H2AX, HCRT, HFE, HJURP, HLA-DOA, HMGCS1, HS1BP3, HS3ST3B1, HTR5A, HTRA2, HYDIN, IDI2-AS1, IFNA6, INVS, JPT2, KANK1, KCNC4, KHK, KIR2DL1, KIR3DX1, KLC2, KLF12, KLF15,
KLK8, KRT35, KRT38, KRT76, KRTAP1-3, LARS2, LETM1, LGALS13, LGALS3, LIM2, LMO1, LOC100130741, LRIT1, LRRN2, LSG1, MAD2L1BP, MAGEC3, MAP6D1, MAT2A, MBL1P, MC2R, MCHR1, MCM2, MED16, MED27,
MED31, MELTF, MEN1, MEOX2, MIER2, MIP, MTHFSD, MTMR1, MVD, MYCNOS, NCBP1, NCLN, NCOR1, NDUFA9, NECTIN1, NENF, NEUROD6, NF2, NIN, NLE1, NOX3, NPPA, NPY2R, NSDHL, NSFL1C,
NUP188, NUP54, NUP85, NUP88, OCLM, OGFR, OPRM1, OR12D2, OR1F2P, OR2B2, OR2H2, OR52A1, OR7A10, OR7C1, OTUD7B, OTULINL, OXA1L, PAK6, PCNA, PDLIM4, PFN1, PHAF1, PIK3R4, PNLIPRP1, POLE3,
POLR3F, POP1, POU3F3, PPIEL, PPP5C, PRAMEF11, PRKAA2, PRKN, PRO2964, PSMB6, PSMD7, PTPRS, PTPRZ1, PUS7L, RAB7A, RABL6, RANBP1, RANBP3, RASGRF1, RBMS2, RFC3, RFPL2, RGS11, RNF126P1, ROS1,
RPL27, RPL32, RPL7A, RPS10, RREB1, RXFP3, SART3, SCAND2P, SCLY, SCNN1G, SIGLEC7, SLC16A5, SLC22A2, SLC22A6, SLC26A4, SLC4A10, SLC4A2, SLC5A7, SLCO1A2, SMAD5-AS1, SMTN, SMURF1, SNRNP200, SOX14, SSX7,
STAT5B, SUV39H2, TAB1, TAF6, TAF6L, TAS2R7, TBC1D13, TBL1Y, TCP10L3, TEDC2, TEX10, TFAP4, TGFA, THAP11, THTPA, TIMELESS, TIMM9, TK1, TLX3, TMEM151B, TMEM80, TMPRSS4, TNNI3, TNPO3, TOMM22,
TRAF2, TRAFD1, TRAV8-3, TRMO, TRMU, TRPM8, TSC22D2, TTC21B, UCP3, ULBP1, UMPS, UNC5C, VAC14, WNT1, XCR1, XRCC6, ZCCHC4, ZMIZ1, ZNF174, ZNF215, ZNF282, ZNF507, ZNF586, ZNF609, ZP2
